Organism: Homo sapiens
Source: Enrichr library LINCS L1000 Chem Pert
Set type: genes differentially expressed after treatment with a drug or compound
Resource: https://clue.io/

Up-regulated or higher (83):
SDHB ADAR SLC14A2 CASP6 ASIC2 APBA1 ADH1B CPN2 NPRL2 CYP51A1 PLS1 C1orf35 ADH5 ABCA4 ATP6V0E1 RPP38 CDC42EP1 CHPF2 ARHGAP35 WASHC3 FAM135A ATXN3 ASMTL MBD2 GHRHR
GADD45B NR2F6 CEP85 PLCE1 ARHGAP26 ITGB3 DPP3 ENG CDC25B C19orf53 AASS ARIH1 LIMCH1 ARHGAP33 GTF2H3 FLJ42627 GRN EPS8L2 GNA15 EN1 EIF3M RRP1B LDAH ACSBG1 ABHD5
DLEC1 IL13RA1 NKAPD1 AP3D1 PMPCA PLK1 ECHDC2 CEP83 DNAJC15 ELOVL6 CPD SLC37A4 GNL2 ERAL1 DCK TLCD3A SPEN DBP HERC6 ABCF2 CEP76 CCDC144A EPOR CD33 BIRC2
ERG DMWD COCH KCNH4 BZW1 PAX4 SPR FAM149B1

Down-regulated or lower (90):
ZKSCAN5, DDX19A, DTX2, CRB1, SLC29A1, RFX1, TAX1BP1, ZNF362, BCL2L13, EPRS1, OPRM1, NAXD, CCDC91, CBFA2T2, GLP2R, CX3CL1, ANK1, LOC440434, CMAS, KRIT1, KCND3, OXCT1, CNOT8, ADAMTS7, GFI1B,
ANXA11, ITGB3, IPO9, TAPBPL, PPIA, TBC1D1, TEP1, AP2B1, PPFIBP2, CHIC2, AKT3, ARMH3, LAMB4, ARMC8, CDC5L, SQLE, ABI2, DDX60, ABL1, RHOV, KDSR, LHCGR, L1CAM, CNOT3, GRIN1,
TMT1A, NOTCH1, ZNF821, DNMT1, PGM5, CYP2D6, PLSCR2, IL16, XBP1, SSTR3, CASKIN2, ITCH, DSG2, GNL3L, TCF12, PSD4, INF2, LOC440792, STK39, CCR3, ADRA1A, NPRL3, KLF3-AS1, PLXNA1, ACO2,
ATP1B1, SLC26A1, SPINK2, ARMC6, ATP6V1C1, PDE4DIP, KLHDC8A, GNAS, AOX1, TMEM161A, FN1, DRAM1, GPD2, SOX11, GATA2

Set: CPC006 MDST8 6H-pac 1-10.0
